Organism: Homo sapiens
Source: Harmonizome dataset LINCS L1000 CMAP Chemical Perturbation Consensus Signatures
Set type: small molecule perturbation
Association: gene-small molecule associations by differential expression of gene following small molecule perturbation
Measurement: gene expression by L1000 assay

Increased expression (121):
- NFKB2 (nuclear factor kappa B subunit 2)
- TARBP1 (tRNA guanosine 2 -O-methyltransferase TARBP1)
- RPA4 (replication protein A4)
- SLC25A14 (solute carrier family 25 member 14)
- TCF7 (transcription factor 7)
- KIF13A (kinesin family member 13A)
- RUFY3 (RUN and FYVE domain containing 3)
- WNT10B (Wnt family member 10B)
- PASK (PAS domain containing serine/threonine kinase)
- ATG16L1 (autophagy related 16 like 1)
- SCAF4 (SR-related CTD associated factor 4)
- RUFY2 (RUN and FYVE domain containing 2)
- POLR2C (RNA polymerase II subunit C)
- DIP2A (DIP2 acetate--CoA ligase A)
- EBLN2 (endogenous Bornavirus like nucleoprotein 2)
- POLQ (DNA polymerase theta)
- CEP295 (centrosomal protein 295)
- SLC12A2 (solute carrier family 12 member 2)
- APBB3 (amyloid beta precursor protein binding family B member 3)
- KLHL28 (kelch like family member 28)
- ATAD5 (ATPase family AAA domain containing 5)
- FBXW12 (F-box and WD repeat domain containing 12)
- ZKSCAN3 (zinc finger with KRAB and SCAN domains 3)
- DENR (density regulated re-initiation and release factor)
- GPR22 (G protein-coupled receptor 22)
- MAGI1 (membrane associated guanylate kinase, WW and PDZ domain containing 1)
- LINC00652 (long independently transcribed non-coding RNA 652)
- KNTC1 (kinetochore associated 1)
- LONP2 (lon peptidase 2, peroxisomal)
- LUZP4 (leucine zipper protein 4)
- MAP3K19 (mitogen-activated protein kinase kinase kinase 19)
- KIF14 (kinesin family member 14)
- CLEC1A (C-type lectin domain family 1 member A)
- HAUS5 (HAUS augmin like complex subunit 5)
- RABL6 (RAB, member RAS oncogene family like 6)
- CBR3 (carbonyl reductase 3)
- ALG13 (ALG13 UDP-N-acetylglucosaminyltransferase subunit)
- SNX29 (sorting nexin 29)
- MAPK8 (mitogen-activated protein kinase 8)
- PACSIN2 (protein kinase C and casein kinase substrate in neurons 2)
- CCZ1B (CCZ1B vacuolar protein trafficking and biogenesis associated)
- IFNA4 (interferon alpha 4)
- THSD7A (thrombospondin type 1 domain containing 7A)
- FCF1 (FCF1 rRNA-processing protein)
- NOX1 (NADPH oxidase 1)
- GPA33 (glycoprotein A33)
- SLC14A2 (solute carrier family 14 member 2)
- NOD1 (nucleotide binding oligomerization domain containing 1)
- POLR1B (RNA polymerase I subunit B)
- TCP1 (t-complex 1)
- TMEM212 (transmembrane protein 212)
- CEP43 (centrosomal protein 43)
- UGT2B15 (UDP glucuronosyltransferase family 2 member B15)
- SYT13 (synaptotagmin 13)
- IKBKE (inhibitor of nuclear factor kappa B kinase subunit epsilon)
- DLGAP2 (DLG associated protein 2)
- PRSS53 (serine protease 53)
- NTS (neurotensin)
- HNRNPDL (heterogeneous nuclear ribonucleoprotein D like)
- PLA2G2F (phospholipase A2 group IIF)
- PIGL (phosphatidylinositol glycan anchor biosynthesis class L)
- BTG4 (BTG anti-proliferation factor 4)
- ZNF160 (zinc finger protein 160)
- SYT2 (synaptotagmin 2)
- SAP30L-AS1 (SAP30L and GALNT10 antisense RNA 1)
- DCAF4 (DDB1 and CUL4 associated factor 4)
- ATP8B1 (ATPase phospholipid transporting 8B1)
- HMGXB3 (HMG-box containing 3)
- INPP5B (inositol polyphosphate-5-phosphatase B)
- TRIM48 (tripartite motif containing 48)
- MYO16 (myosin XVI)
- PPT2 (palmitoyl-protein thioesterase 2)
- GOLGA8A (golgin A8 family member A)
- AUTS2 (activator of transcription and developmental regulator AUTS2)
- CCDC7 (coiled-coil domain containing 7)
- TFAP4 (transcription factor AP-4)
- SLC28A3 (solute carrier family 28 member 3)
- CCR7 (C-C motif chemokine receptor 7)
- RGSL1 (regulator of G protein signaling like 1)
- STAT1 (signal transducer and activator of transcription 1)
- IFNA21 (interferon alpha 21)
- OR1F1 (olfactory receptor family 1 subfamily F member 1)
- SLC38A1 (solute carrier family 38 member 1)
- RALGPS2 (Ral GEF with PH domain and SH3 binding motif 2)
- RNF185 (ring finger protein 185)
- PAXBP1 (PAX3 and PAX7 binding protein 1)
- CCNL2 (cyclin L2)
- NPIPB3 (nuclear pore complex interacting protein family member B3)
- PRP4K (pre-mRNA processing factor kinase PRP4K)
- EPS8 (EGFR pathway substrate 8, signaling adaptor)
- GEMIN8 (gem nuclear organelle associated protein 8)
- NAT2 (N-acetyltransferase 2)
- GTF2H2B (general transcription factor IIH subunit 2B (pseudogene))
- PDE8A (phosphodiesterase 8A)
- SUMO4 (small ubiquitin like modifier 4)
- IFNA7 (interferon alpha 7)
- PPFIA2 (PPFI scaffold protein A2)
- PKD1P1 (polycystin 1, transient receptor potential channel interacting pseudogene 1)
- REPS1 (RALBP1 associated Eps domain containing 1)
- ZNF721 (zinc finger protein 721)
- GNA14 (G protein subunit alpha 14)
- HAUS2 (HAUS augmin like complex subunit 2)
- PRPS1 (phosphoribosyl pyrophosphate synthetase 1)
- EFR3B (EFR3 homolog B)
- GNAO1 (G protein subunit alpha o1)
- AHI1 (Abelson helper integration site 1)
- NKTR (natural killer cell triggering receptor)
- DNAJC11 (DnaJ heat shock protein family (Hsp40) member C11)
- ZDHHC17 (zDHHC palmitoyltransferase 17)
- HNRNPA3 (heterogeneous nuclear ribonucleoprotein A3)
- PRDM5 (PR/SET domain 5)
- ENGASE (endo-beta-N-acetylglucosaminidase)
- AMBN (ameloblastin)
- C1orf105 (chromosome 1 open reading frame 105)
- MPP3 (MAGUK p55 scaffold protein 3)
- UGGT2 (UDP-glucose glycoprotein glucosyltransferase 2)
- TBC1D30 (TBC1 domain family member 30)
- GGTLC2 (gamma-glutamyltransferase light chain 2)
- FAM184A (family with sequence similarity 184 member A)
- DCLK2 (doublecortin like kinase 2)
- STX16 (syntaxin 16)

Decreased expression (76):
- P4HA2 (prolyl 4-hydroxylase subunit alpha 2)
- ITGAE (integrin subunit alpha E)
- NSDHL (NAD(P) dependent 3-beta-hydroxysteroid dehydrogenase NSDHL)
- NFATC3 (nuclear factor of activated T cells 3)
- MYH7 (myosin heavy chain 7)
- MYH6 (myosin heavy chain 6)
- ZNF185 (zinc finger protein 185 with LIM domain)
- CETN2 (centrin 2)
- PKLR (pyruvate kinase L/R)
- MYL3 (myosin light chain 3)
- SAA3P (serum amyloid A3, pseudogene)
- MYH1 (myosin heavy chain 1)
- DUSP3 (dual specificity phosphatase 3)
- TCAP (titin-cap)
- KHSRP (KH-type splicing regulatory protein)
- MECP2 (methyl-CpG binding protein 2)
- FOXK2 (forkhead box K2)
- AMPD1 (adenosine monophosphate deaminase 1)
- S100A4 (S100 calcium binding protein A4)
- PCDHA10 (protocadherin alpha 10)
- TATDN2 (TatD DNase domain containing 2)
- PCYOX1 (prenylcysteine oxidase 1)
- TAX1BP3 (Tax1 binding protein 3)
- LILRB2 (leukocyte immunoglobulin like receptor B2)
- COX6A2 (cytochrome c oxidase subunit 6A2)
- CLEC2B (C-type lectin domain family 2 member B)
- SEC14L2 (SEC14 like lipid binding 2)
- HRC (histidine rich calcium binding protein)
- TNNT3 (troponin T3, fast skeletal type)
- TRDN (triadin)
- ALKBH4 (alkB homolog 4, lysine demethylase)
- RRP8 (ribosomal RNA processing 8)
- MYH2 (myosin heavy chain 2)
- H2AC6 (H2A clustered histone 6)
- RAPSN (receptor associated protein of the synapse)
- NHERF1 (NHERF family PDZ scaffold protein 1)
- PIP4K2B (phosphatidylinositol-5-phosphate 4-kinase type 2 beta)
- NCF4 (neutrophil cytosolic factor 4)
- CASQ1 (calsequestrin 1)
- GLB1 (galactosidase beta 1)
- IL13 (interleukin 13)
- MYL2 (myosin light chain 2)
- PPP1R3A (protein phosphatase 1 regulatory subunit 3A)
- SOAT2 (sterol O-acyltransferase 2)
- SIGLEC7 (sialic acid binding Ig like lectin 7)
- TOR4A (torsin family 4 member A)
- IDI1 (isopentenyl-diphosphate delta isomerase 1)
- CAVIN1 (caveolae associated protein 1)
- ATP2A1 (ATPase sarcoplasmic/endoplasmic reticulum Ca2+ transporting 1)
- CFAP46 (cilia and flagella associated protein 46)
- ADCY2 (adenylate cyclase 2)
- SLC22A5 (solute carrier family 22 member 5)
- GFOD2 (Gfo/Idh/MocA-like oxidoreductase domain containing 2)
- YTHDF1 (YTH N6-methyladenosine RNA binding protein F1)
- PMAIP1 (phorbol-12-myristate-13-acetate-induced protein 1)
- DUSP13B (dual specificity phosphatase 13B)
- ANPEP (alanyl aminopeptidase, membrane)
- FAM50A (family with sequence similarity 50 member A)
- TSPAN14 (tetraspanin 14)
- LRRC17 (leucine rich repeat containing 17)
- MYOM2 (myomesin 2)
- EML1 (EMAP like 1)
- RPL3L (ribosomal protein L3 like)
- PSTPIP1 (proline-serine-threonine phosphatase interacting protein 1)
- CES1P1 (carboxylesterase 1 pseudogene 1)
- MVD (mevalonate diphosphate decarboxylase)
- HBBP1 (hemoglobin subunit beta pseudogene 1)
- INSIG1 (insulin induced gene 1)
- OSBPL11 (oxysterol binding protein like 11)
- FGG (fibrinogen gamma chain)
- EMC6 (ER membrane protein complex subunit 6)
- SPTB (spectrin beta, erythrocytic)
- FDFT1 (farnesyl-diphosphate farnesyltransferase 1)
- RIT1 (Ras like without CAAX 1)
- PEPD (peptidase D)
- ZNF79 (zinc finger protein 79)

Set: BRD-K62841356
